Gene list: CPC020 VCAP 24H-BRD-A83124583-10.0
Species: Homo sapiens
Database: Enrichr library LINCS L1000 Chem Pert
Set type: genes differentially expressed after treatment with a drug or compound
Resource: https://clue.io/

Up-regulated or higher (32):
AASS, AKT1, ARHGAP12, ARHGEF10, BAD, CAPRIN1, CDHR1, CDKN2D, CHD5, COX7A2, CYP2C9, DICER1, EI24, ERLIN1, GNL3L, HSP90B1, HSPH1, IGHM, KAT7, KCND3, KHDRBS3, LHX1, LOC100170939, MELK, METTL4,
PHGDH, PPP1R14B, PPWD1, PTK2B, RPAP1, SYNGR3, WASHC3

Down-regulated or lower (16):
AKR1C1, AP2S1, BCL6, CCDC33, CCDC40, CMA1, DOCK9, GZMK, H3-3B, HESX1, HLF, INTS3, IRF5, ITGB4, UBE2J1, YRDC
